# GSE182680,GSE182683 0 V 8 DEXAMETHASONE HUMAN

Organism: Homo sapiens
Source: Enrichr library RummaGEO DrugPerturbations 2025
Set type: genes differentially expressed after treatment with a drug or compound
Resource: https://rummageo.com/

Up-regulated or higher (258):
ABCC5, ADAMTS6, ADGRE5, ADGRG5, AFTPH, AGBL2, AHCYL2, AKAP13, AMY2B, ANKRD17, ANOS1, ARHGEF3, ASAH1, ASCC1, AVIL, BBS2, BCL2, BCL2L11, BCL9L, BICRAL, BIRC6, BMF, BTG1, BTG2, C3orf62,
C4BPB, CA13, CASP8, CCDC78, CCDC86, CD55, CD8B, CES4A, CFAP44, CFH, CFTR, CHKB, COG3, COLEC11, COQ9, CR2, CROCC, CYP2U1, DAB2IP, DAGLA, DCAF13, DDX3X, DEFA6, DGKA, DIP2C,
DNAJC16, DOCK5, DOP1A, DPEP1, DTX1, EIF2AK4, EIF4G2, ENPEP, EPHB1, FAIM, FAM120AOS, FAM167A, FAM171A1, FBXO32, FGR, FHIP1B, FHIT, FKBP5, FREM3, FYCO1, FYRD1, GALNS, GALNT15, GBA2, GNPTAB,
GOLGA8B, GON4L, GPR157, GRAMD2A, GTF2IRD2B, HEATR5B, HEATR6, HEMK1, HERPUD1, HEXA, HIVEP3, HKDC1, HLF, HRH2, HSPA5, IFT38, IKBKE, IKZF1, IKZF3, IL18R1, IL7R, INPP1, INPP4B, INTS6L, INTS8,
IPCEF1, IQCE, IRAK4, ISG20, KATNIP, KCNN3, KIF3B, KLF9, LAX1, LDLRAD4, LDLRAP1, LIMS2, LOC102724560, LRRC1, LSG1, LTBP3, MAPK8, MARF1, METAP1, METAP1D, METTL25, MICALL2, MKNK1, MSI2, MTOR,
MUC4, MYO1B, MYO5C, NBPF12, NHLRC3, NOTCH3, NPAS2, NXPE3, OFD1, OGT, OPA3, OSBP2, OXNAD1, PACSIN1, PAFAH2, PARP6, PCDHA6, PCNX2, PCSK7, PCYT1A, PFKFB2, PHYKPL, PIK3IP1, PIK3R1, PISD,
PITPNA, PITRM1, PLCB2, POGLUT1, POLR1A, POLR1B, POLR3B, PRKCA, PRR5, PTCD2, PTGDR2, PTPRJ, PYM1, RANBP2, RASAL1, RBM3, RBM39, RBM5, RDH10, RELCH, REV3L, RGPD1, RGPD2, RGPD3, RIMBP2,
RIPOR2, RPS6KA2, RSRP1, RTP5, RUNX2, SCN3A, SEPSECS, SERINC2, SETD2, SH3TC1, SLC12A9, SLC18A2, SLC20A2, SLC25A51, SLC26A1, SLC35B4, SLC38A7, SLC6A20, SLC7A6, SMAP2, SNX19, SOCS2, SP100, SPRING1, SRSF6,
SSH2, ST3GAL5, ST3GAL6, STAT4, STK36, STRA6, STXBP4, STXBP5, TAF1, TAGAP, TAMALIN, TASOR2, TBC1D17, TDRD9, TFB2M, THADA, TMEM217, TMEM260, TMT1A, TNFSF4, TNFSF8, TNRC6C, TP53BP1, TP53INP1, TREML2,
TRIM22, TRPM2, TSC22D1, TSC22D3, TSPOAP1, TTC24, TTLL3, TXK, TXNIP, TYW1B, UBASH3B, UBE4A, UGP2, UMODL1, VPS8, VPS9D1, WASHC2A, WASHC2C, WDR19, WDR3, WDR81, WDSUB1, YOD1, ZBTB40, ZDHHC23,
ZFP36L2, ZFYVE26, ZMYM5, ZNF226, ZNF276, ZNF395, ZNF75A, ZNF827

Down-regulated or lower (1376):
LSM4, CEP152, DHCR7, NSMCE2, ATP8B3, HMX2, EMSY, NETO2, ZBED4, DTL, FN3K, ENC1, RAB33B, CCDC167, KATNAL2, BRIP1, MAML3, CAMK2G, MUSK, TAF5, ACOX2, STIL, TSPAN11, ACACB, CDCA8,
TONSL, PRDM10, LSM11, PELI2, RIPOR1, TMSB15C, ZNF492, MTFR2, MYBL2, BCL2L12, SCARF2, E2F2, SLC6A8, PHF1, DNTT, VCL, USP1, GFPT1, STAM, NDC1, DAND5, TUBA1A, SLC2A3, BLVRA, RAD9A,
EZR, CTNNA1, MTSS2, TC2N, LLGL1, GPN3, SERINC5, RAD18, DIAPH3, ZCRB1, MKNK2, GINS2, ZDHHC13, FXYD2, NDRG2, ETV4, COX17, DSN1, ARHGAP33, IQGAP3, MKI67, CD28, RFWD3, PFKFB4, PCID2,
RNF4, CCDC34, MRE11, MYO1E, MRPL51, SCD, CENPK, UBR7, MYCBPAP, SKA1, VIM, RBSN, POLA2, SHMT1, REEP2, PCDH10, NANP, ZNF367, ZNF799, KAZALD1, PBX4, TPX2, ERMP1, JMJD6, PGK1,
DBF4B, TOX4, RCCD1, PHF19, LGALSL, MFSD2A, OGDHL, RAD51AP1, CCHCR1, FAM216A, GPR161, TCEAL9, BTG3, CCR8, SCART1, GNB5, C8orf88, STMN1, FUNDC2, SPRED1, RELT, SETBP1, KPNB1, GPSM2, ZNF530,
HMGCS1, LRRFIP1, CCDC15, CCDC150, RNF168, ZNF143, IRF2BP2, PEAK1, BNIP3L, WSB1, TEX13C, TBCA, MACF1, TANK, CCNA2, MMS22L, SLC25A30, STARD5, ITGA4, RMI2, UVRAG, HILPDA, PLEKHM1, TMEM26, TTC39B,
GPR3, DUT, PPP2R1B, HERC5, CHAF1B, TDP1, TUBG1, RAB27A, RECQL, GNG2, FXR1, LRRC14B, CENPU, LRRC42, POU3F2, S100A10, SCML1, UFD1, NDRG1, SIMC1, YWHAH, CFDP1, CCSAP, GPR19, MRC2,
PHF7, DZIP1, TBC1D4, RND3, UHRF1, IFI27L1, TRIM69, CDC20, GPX4, GPATCH1, ORC6, POLGARF, CKLF, RRM2, RSRC1, PDLIM7, LONRF1, MIS18A, HJURP, ARHGAP32, WDR27, ELOVL5, MTF2, NEXMIF, IQCC,
F2R, MYO18B, FANCA, STAT5B, MCM4, PIGU, CENPO, SNX5, MVK, PAICS, KAT7, KBTBD2, PALM, CENPN, GMFG, ACBD7, MLH1, KIF15, XRCC6, SLC5A3, ABCB7, C6orf89, FEM1C, GJD3, USP30,
MEX3A, POGLUT3, MTHFD1, PRX, EXO1, RPA3, TPGS2, SRPK2, MCM8, GLDC, ZEB1, BUB1, RACGAP1, ZC3H6, ZNF726, PLPP5, XPO7, ITGB3BP, CRYL1, SRR, VRK1, SETD5, CENPA, PHTF2, STAT1,
CA8, CENPM, H2AC4, DBF4, PTPRU, EPHB6, KNL1, PLCXD1, ZNF250, RAD54L, GTSE1, WEE1, CENPF, HAUS6, KIF11, MMAB, NEMP2, VDAC1, SEPTIN9, DEPDC1B, GNE, RB1, SLC25A1, NUP85, ZBED8,
CCND3, CEBPG, PTTG1, CKS2, NEURL1B, RAB33A, ESPL1, MAD2L1, ARHGAP21, MCU, PDCL, TLE4, ERCC6L, ANXA2, MCTP1, ARHGAP10, SPC25, TRIM73, TCF19, ANXA1, MNAT1, TEX19, KIFC1, ERVH48-1, STAT3,
DNA2, HOOK2, TJP2, ATAD5, NUF2, C1orf216, TPBGL, ONECUT2, CHEK2, CEP44, TOP6BL, ATG16L2, TMOD3, ZNF354C, SCMH1, TSHR, ZNF823, DGKD, PLEKHA8, PAPLN, AGRN, SLFNL1, GNB4, MCHR1, DOCK2,
DEK, HNRNPLL, STK24, CLSPN, TCAF1, ALCAM, HAUS8, RNMT, THOC3, SLBP, CHCHD6, HMGB2, NIBAN1, FANCD2, SYT15, TTF1, L1CAM, NBPF8, ITGA5, C12orf75, FRYL, NDUFA7, ZNF730, OAS3, LRRC20,
POLK, RAD23A, MS4A3, BRCA1, NIF3L1, HNRNPA2B1, HIP1, P2RX7, RNF24, TMEM72, CDC6, GPD2, CDT1, ZNF443, XYLB, ADM, ZNF710, CDCA4, RAB20, IZUMO4, ATP10A, ADAM9, MND1, P2RY8, MELTF,
CALHM2, CNN3, RASGEF1B, C5, TIPARP, PER1, CHI3L2, CENPE, DENND5A, TMEM44, ANP32E, TMEM143, SLC25A29, FSBP, ZC4H2, PRXL2A, CEP55, DCAF7, CD58, CLK3, PAK4, SEC23A, ARHGEF2, SLC35G1, ITGB1,
ESCO2, TACR1, ELFN2, PPFIA4, ZNF704, KCNK1, SIGLEC6, TOPBP1, CCNB1, BCAT1, CDC25A, PLEKHH2, DSCAML1, C17orf58, FLOT1, VASH2, KIF24, HID1, JAM3, RBBP8, CDK5RAP2, TMSB4X, AGBL5, CEP85, CLEC12A,
CENPQ, BLM, C13orf46, PRIM2, CFAP20, FGD1, FOXN3, PSTPIP2, UXT, RRAD, ANXA2R, KIF2C, CKS1B, NCR3LG1, NFKB2, POU6F1, EPB41L2, SVOPL, PDE6H, ARL4D, FIGNL1, CRYBG1, PRR23A, NUP205, GAPDH,
NCAPD2, ENO2, POC1A, POLD1, PRUNE2, C5orf34, ERLIN1, SEC24D, GBE1, JADE3, RNF19A, TMED8, SPATS2, SLC15A2, CDCA3, SMYD4, CLEC2D, HMMR, ANXA3, TUBB, GRK3, INSIG1, POLH, TESMIN, ZMYND19,
PKN2, RFC2, NUCB2, TRARG1, GMNN, SRGAP2B, SPC24, SCML2, WT1, EXPH5, CDC45, AFF2, PROSER3, DCAF16, GXYLT2, PFDN2, LIN52, DBNDD2, BEND5, SLFN11, HAUS1, HDIP1, CDKAL1, PLAUR, PSRC1,
MID1IP1, ERG, WDR54, GMCL1, MAPK6, FUT4, KNTC1, DEFB4B, IDH2, SAE1, RAD51, TRIP10, MRPL48, POU2F1, CDC25C, CENPC, SCAPER, ZNF438, KIZ, NSD2, LRCH1, NEIL3, HMGCR, TTK, CCNG1,
CORO6, SQLE, RELB, YPEL1, DCK, TUBB4A, PAGE2B, PLPPR2, SH3D19, DNMT1, PTPRF, E2F1, IMMT, ATL3, NANOS1, SENP1, STAMBPL1, SLC29A4, PIGX, SLC19A1, EPB41L4A, RHNO1, DDX50, TRIP13, UBE2S,
SAAL1, PROZ, SMIM44, CLMN, USP49, DOC2A, MST1R, FEN1, DHDDS, ELMO1, NFATC3, STK39, MNMIP1, PTMS, CHEK1, OSTF1, PPP1R3B, KPNA2, HACD1, ST8SIA4, KLHL5, TOX, ZNF670, TERT, HLTF,
DYRK3, IDH1, CEP20, TNS4, NTAQ1, LRFN1, NUP58, ZBTB25, MSMO1, PNMA2, SNRPD2, GPT2, JAKMIP1, RFX2, PLIN2, COPS3, STRBP, EEF1AKMT2, FADS2, FN3KRP, NECAB3, SYCE2, CDKN3, MATN4, OPTN,
SHC4, ABI3, SS18L1, TRAF1, MSANTD3-TMEFF1, SERTAD2, PTGER3, FBLN5, SPRED2, USP32, LIN54, LRRC3, TNNI3, ZNF257, PHGDH, FIRRM, ERO1A, PDPK1, SEPTIN5, PSAT1, DDIAS, TCEA3, SH2D3C, SH2D1A, FLT1,
CCNG2, NUP35, CADM4, KIF4A, YBX2, HELLS, NCAPG, CENPW, EPSTI1, CDAN1, MMP1, C21orf58, MDFI, GPANK1, DNHD1, PCK2, FBXO5, GLO1, PDXP, DDB2, FOXM1, UAP1L1, ZNF665, CUL4A, LIPF,
AP3M2, AFG2A, SCEL, RUMY3, MAPK7, ZNF200, EEIG2, ZNF395, GLB1L2, AHNAK, GNG4, MYL4, DDX11, GBP5, MOV10, SPAG5, RAD54B, NRM, PRIM1, ARHGAP11A, TOP2A, DCLRE1B, MGST3, CRACD, SLC37A2,
ZIC2, IER2, SLC39A8, CD68, HCN3, SLC44A1, CDKN1B, GTPBP1, ZNF695, ALPK1, TIFA, CTSH, TMTC4, PKP4, KCTD7, TICRR, SDHAF4, HACE1, ARFGAP3, CHD3, ERI2, DHCR24, RUMY4, TRIM9, POLE2,
CAMTA1, ZNF93, IFT25, ELOC, C4orf46, MAP3K21, MCM3, MOB3A, MYOM2, FANCI, IQGAP2, ITGB3, ITGA1, MYO1G, EHBP1L1, ZNF280B, TTF2, TMEM107, RAPH1, FOSL2, VANGL2, LIN9, POC5, KIF2A, KIRREL1,
CNN2, ZNF175, PDZD4, RNPEP, PRPS2, TFRC, CSH2, EFL1, HAUS4, IGFBP2, PKMYT1, MICU1, COL6A1, SLC1A4, AURKA, SLC37A4, INPP5F, SOAT1, DCP2, POU2AF1, TOP3A, WRN, HNRNPA3, CNOT6, NUP153,
HPRT1, SKP1, EXOSC9, JAKMIP3, NCAPH, TNFAIP8, POLD2, MAP4, LDLR, SAP130, CMC2, SLC25A15, CELF5, FLNA, TK1, LOC102724023, CCDC74A, KMT5C, SULF1, MTR, SMARCC1, KIF3C, LRR1, TBC1D9, GAS7,
DONSON, ENO1, HNRNPD, TMEM116, APIP, PARP2, HCAR1, OXCT1, NEDD1, CENPI, HEG1, SBF2, CMC4, SKA2, ACTN4, KCNA6, STXBP1, CDC7, TKT, ARHGEF39, CENPL, DPY19L2, CPNE2, KIF23, FGGY,
ABI2, SGO1, BARD1, MYB, SPINK2, USP48, FAR2, GBP4, EME1, SPAG9, SNRPA, UBE2T, AIDA, PECAM1, NDRG3, KDELR2, CTDSPL2, CASQ2, PPME1, SLC38A2, PRDX3, HDAC5, CBL, ANKFN1, MCM7,
ETV5, IFT122, NTAN1, JCAD, TRIM24, FANCD2OS, KIF22, ERFE, PPIH, HIC1, HAUS5, CLDN5, ATP2B4, MTBP, SUV39H1, REPS1, UBA2, RBL1, GCHFR, THSD8, ATAD2, OIP5, FGF11, PSMC3IP, RAD51C,
MPP3, AIG1, CLIC4, CDCA5, COA1, NAMPT, PIF1, USP37, GNA15, ACD, POLD3, IGSF9B, CCM2, EIF2S2, KCTD19, SKA3, RGS12, SLC31A1, CABLES2, SHQ1, MSH6, KIF18A, BRCA2, PTMA, ZWINT,
ACVR2B, TMEM135, RCOR1, AARD, CYB5B, RASIP1, NT5DC4, WDHD1, RGS9BP, TNFRSF8, PIKFYVE, ATP6V0A4, USP28, CNOT1, AGO4, SF3B2, DYNLT2, WNK1, RNLS, LOC112694756, SEPTIN3, PPP1R16B, MICB, EVL, SFXN3,
ZC3H7A, PRR11, PDP2, IDI1, CHAC2, CDCA7L, SRSF1, SAP30, FANCG, APBB1, RIMKLB, MDGA1, HNRNPR, NUP98, INCENP, DUSP16, SPDL1, JPT2, XKR5, TPM4, GGCT, SP8, DOCK10, MIS18BP1, RHEBL1,
PRKD3, CCDC74B, NASP, SPRY1, GGH, SLC7A1, SPTBN1, AMN1, GK, AUNIP, MAP3K20, DNMT3B, CALCOCO2, RBM15, CBX1, SNAPC3, TACC3, ZNF273, EMP3, PBK, MFGE8, TIMELESS, NDFIP1, STOM, ACTN1,
CBX5, ANLN, MTAP, MYH10, BORA, CLINT1, SKAP1, C2orf69, SFXN1, EZH2, TLCD3B, DRAXIN, GINS1, CKAP2, IQGAP1, ASS1, NUSAP1, UNG, CFAP20DC, CDKN2C, GSTCD, CNTROB, SLC4A7, RNF152, DPYSL2,
ZNF236, ARID3A, CALU, MCM6, TUBGCP3, LONP1, EXOSC8, PRPF38B, FARP2, AURKB, RAD51B, POLE, BCKDK, CMTM4, LTBP1, PMAIP1, PHF5A, CKAP5, SORT1, IL37, B3GNT2, RAPGEF5, PEX5L, DNAJC9, EHD2,
FDPS, FDFT1, SPICE1, KYAT1, TEX44, TBC1D31, TFAP2C, FAM171A2, PXYLP1, ING3, FNBP1, UBE2C, XRCC2, C9orf40, SHCBP1, RTTN, IVNS1ABP, SMC3, E2F8, GGA2, SORD, CLASP2, CDCA7, CCP110, DOT1L,
KIF20A, LGALS1, SLX4, MGME1, SFMBT2, PDE4DIP, HAT1, SREBF2, CDK2, DHPS, TIPIN, PPP3R1, GMPS, RXRA, CRLF3, NUCKS1, PLK4, SNRPG, ECT2, P2RX4, FOXB1, RMI1, GATA3, NUDCD1, RNASEH2B,
PFKFB3, NEU3, SLCO4A1, NAGA, STARD4, PIGZ, MCMBP, TCEANC2, ARPP21, CHST11, MYEF2, CDPF1, MSH5, REXO5, MSH2, SIK2, CFH, NCAPG2, TOP2B, PCYT1B, SCAF4, PHF6, PKN3, SLC14A1, STT3B,
POU5F1, E2F7, ARL4C, AK2, LSP1, PPIF, NDC80, IL32, TNNT1, ANO6, PLK1, MED30, NGLY1, RNF141, SDHA, PPP2R2D, CERKL, FANCB, TSPAN2, TNNT3, MYADM, CEP78, ZGRF1, BCL11A, MCM5,
CHAF1A, BUD13, EFNA4, ZNF519, CSE1L, RBBP7, AARS1, NRROS, FAF1, TUBA1B, COTL1, TAC4, ARHGAP15, NQO2, NUDT19, COASY, STON1, KIAA1958, PWWP3A, CKAP2L, MTCL1, PHACTR3, SACK1D, EPAS1, NBAS,
CD40LG, KDM1A, CTDSPL, RBBP4, CLTCL1, H2AZ1, C1orf21, NUP43, PLAC8, MRPL17, ABRACL, GPR160, DDAH2, KNSTRN, FUT8, TMSB15B, KANTR, TTC9, EDEM3, ARHGAP19, ALDOC, CERCAM, ARPC2, NUP50, USP18,
NAT8, STK26, DHFR, STAT5A, RFC4, SECISBP2, ZNF821, RUMY1, UFSP2, ABLIM1, LDHA, PRKCQ, MAFB, CEP57, TPI1, DNAAF3, PRKD2, PELO, FBXO25, BHLHE40, GNPDA1, ID3, RBM38, MUC15, YEATS2,
OTUD1, RLIM, GAS2L1, NOCT, C22orf39, WDR76, MAGI3, RFC5, KANK2, SLC12A6, PACSIN3, BRI3BP, NUP155, ZC3HAV1L, TUBB4B, SMARCA2, LIG4, GZMA, TADA2A, MED20, SGO2, PDK3, RRM1, KIF14, NIPA1,
MAD2L2, FAM111B, C18orf54, YEATS4, FKBP15, CDK1, RDM1, MTHFD2, SLF1, SDK2, ZNF609, CCNF, ACER2, GCNT1, LBR, GALM, CYP4F2, CENPH, KLHL23, P4HA1, SNTB1, SLC26A6, RAP1GAP, CD83, TTLL4,
STARD9, SESTD1, FAM162A, RUMY2, ANG, VAT1, HROB, TBC1D5, ACYP1, RAB8B, SFI1, MZT1, HMGXB4, CEP76, ASF1B, CDCA2, PRKDC, NEK2, IL16, CD1E, VLDLR, CTNNAL1, SCARB1, NAB2, RPL39L,
IER3, GPR142, DPY30, SLIT3, IFNGR2, DGUOK, HDAC9, CEP128, SCCPDH, DARS2, FOCAD, SNRPA1, ODF2, RELL1, TYMS, GPRASP1, FBXO48, TMEM245, HPS4, NUAK2, ZNF766, TRAIP, WDR62, RAI1, FRMD4A,
GDPD3, TANC2, RRAGD, SMC1A, MRPS6, BTBD3, CSTF1, SMC4, ZNF850, DSCC1, PRC1, SRGAP2, NELFE, CAND1, C1orf198, HACD3, PAG1, MXD3, MCM10, AGO2, MDH1, LRIG1, MICA, DENND10, GALR3,
ALDH1A2, MAST2, C1QL1, BAZ1B, RUNX1, RAD21, CPT1A, TMEM106C, SOAT2, EEF2K, HEXB, EFNA3, GPR162, RASGEF1A, RFC3, CNTRL, MELK, ASAP2, NUDT8, MASTL, CPAP, RNASEH2A, ING1, POLA1, IKZF2,
SHISA2, ZNF736, ORC3, PPM1A, UBA6, MIMS1, CD38, APAF1, AFF1, DIAPH1, ARL6IP6, LRP11, TTC32, S100PBP, FAM110A, DEPDC1, DLGAP5, SLC25A40, PCLAF, RABL3, DHRS3, KCNA3, PXK, CKB, THAP9,
ARRB1, NIBAN2, GINS4, GRAMD1C, FBXO45, GSTA4, LMNB1, PCNA, BNIP3, CIP2A, CEP97, SDE2, CEP72, ATF3, CEP57L1, CBR3, NCAPD3, POLR1B, GUCY1B1, NEMP1, ACSL3, KCNC4, SETD3, TBC1D1, KDM7A,
GTF2E2

Study: GSE182680, GSE182683
